Perturbed factor: STRAP (DataSet_03_409)
Species: Homo sapiens
Database: KnockTF
Method: differential expression after knockdown or knockout of a transcription factor or cofactor; direction is not given

Most changed genes, in the source's order (500):
CPXM1, ITGA8, PAX6, NKX2-5, NEFH, BMP7, FILIP1, CD248, HIF3A, SAMD5, HOXA11, IL13RA2, LRRN3, PLAC8, ZNF492, ZNF525, TMEM176B, PCDH19, VIP, S100A9, MKRN9P, EDN3, PLA2G3, FAP, AVPR1A,
RTL1, FOXD3, LMO2, EPB41L3, UBXN10, COL3A1, FAM163A, DLC1, LIX1, TDRD6, PLA2G4A, SEMA6D, STK32A, CTHRC1, TMEM176A, SH2D2A, SLFN13, C3orf70, ITGB6, TFCP2L1, ZNF300, TRIM58, KRT75, SLC14A1, C2orf72,
PALMD, EBF3, CHRM2, LHX2, NFAM1, DLX3, PRUNE2, TMCC3, GRM8, COLEC10, SYNPO2, OLFML1, PAPSS2, DOCK8, CCL2, SYT4, DACH1, CALHM3, SP9, RBP4, LPAR6, CACNG6, ENG, TMEM200A, PTCHD1,
FBN3, PRRX2, KCNQ2, ARL14, LAPTM5, SEMA5A, SGIP1, SORBS2, LGI1, GPR68, SLIT3, SPMIP8, RUNX3, WNT11, GABRA2, NMNAT2, LAMA1, PTGER3, CFAP95, FAM153A, NANOG, CYP2C9, ARSL, SLC11A1, SYN2,
CD177, PPP1R16B, IGSF1, AMHR2, TRPV4, GRB10, CYB5R2, GFRA2, MEI1, CA12, TFPI, KANK1, HOXC13, PDE1A, PTGFR, LAMC3, MLC1, VIL1, VWA5A, LRRC4C, ALX4, CELSR1, ABCC8, SCN11A, FAM20A,
TRPA1, FFAR2, HAP1, NPY1R, CDCA7L, GIPC3, LUM, LAMA4, SHANK1, STOM, CALCB, C8orf48, CHST1, CACNG7, DKK2, CADM1, GBX2, IQSEC3, PRKCZ, ST6GAL1, CLIC6, CLVS2, KCNK2, ENPP1, ITGB8,
COL4A4, GREB1, MYRIP, GABRR1, MYCT1, ABLIM2, MATK, RUNX1T1, PCDHB6, SLIT2, NCALD, B3GNT8, CD70, CYP26B1, FGF20, FGF14, GDF6, EFS, CHST6, SPMAP2, CRH, CSGALNACT1, CCNO, LMX1B, LUZP2,
RGS4, SLC1A7, COL5A3, TP73, KCNH5, PKIB, GBP5, SYT5, PLXNA4, SMOC1, UNC13A, CNTN5, SCUBE1, ME3, PCSK1N, CUBN, CACNA1F, TNFSF18, ADCY10, RYR1, ELN, ZIK1, PTPRB, RASGRP3, KCNT1,
ESR1, CD200, TSPAN8, PPEF2, STXBP6, CSDC2, ZNF300P1, EGFL7, COL6A6, IRX4, FOXA3, ATP2B2, FLRT1, IL1B, MAP3K15, IL20RA, NPTXR, ADCY5, WNK2, ABCC11, ESPN, MX2, OR51I1, SLC22A3, GPR158,
FAAH2, HOXB9, MFAP3L, NCAN, MN1, TPD52L1, ANGPTL1, SEMA5B, CADM2, RFX8, CHRNA4, FBLN2, GFI1, RAB39B, GLIS3, TMPRSS3, CD209, TMEM156, ALDH1A2, BACH2, LRRC32, SDR16C5, KIRREL2, SPP1, TKTL1,
KCNJ11, MB, DUSP15, C15orf62, SACK1A, CAMK1G, MCTP1, PTPRD, RAB3C, PNPLA1, INSR, TECPR2, RNF183, MYO1D, C4B, FBP2, GCM1, IL34, KLHL32, NPR3, IL6, SNORA70, TGFA, F2RL2, CADPS,
UNC13C, FABP7, GNAL, TSGA10IP, CACNG4, CSF3, CECR2, GAS6, ST8SIA4, SYPL2, HECW1, THPO, FRMD3, SLC26A9, TBC1D30, EBI3, EPGN, TCHH, ASPNAT, IFI44, EMID1, CRYBB1, SLC7A7, KCNE3, MME,
ADAMTS1, COL27A1, CDH15, MYBPH, GPNMB, LCTL, ONECUT3, WSCD2, SLC27A2, UNC5C, RCAN2, DNAI1, MTSS1, LGI4, IL10RA, GNG7, TFF2, TCF15, DNM3, SNX32, GARIN1A, ARK2C, LRRC7, HOXA5, EPHA5,
PRKG1, DRC2, CACNA1A, FHIT, FBP1, TNFSF14, LONRF3, NFASC, DNAAF11, MYBPC2, FAM184B, ALDH1A1, SLC22A23, ADAMTS12, SIGLEC15, SLC39A5, NMUR1, PPP2R2B, LHFPL4, CD200R1, ZNF813, CXCL14, A2M, PKP2, SUSD5,
SRGN, ESRP1, MYO7B, TGFBI, TNFRSF10A, TMEM190, MDFI, PXDNL, EGFLAM, PTN, MGAT3, RGS8, KRT13, SLC35D3, NAP1L3, HSPB6, RYR2, SPATA21, PKP1, FGF12, EDNRA, FBXL22, LHX6, ACP3, CDH3,
TACSTD2, CILP, GJC3, SSX1, TNFRSF4, TCP11L2, TTLL6, TMEM233, BOK, ABI3BP, FZD3, DPY19L2, PARN, SLC38A4, SH3RF3, NGF, FAM162B, SHROOM4, EPCAM, CDH26, SCN9A, TRIM36, TJP3, NTN1, RGS22,
COL4A6, CDCP1, TNFRSF11B, TMEM229B, GAP43, DLGAP3, PSORS1C1, VAT1L, BBC3, DRC5, TMEM100, AIF1L, BHMT2, SLC25A27, KCNJ12, ADAMTSL2, CABLES1, ULBP2, PERP, SPSB4, CHRDL2, CARD6, ACSBG2, FBXL7, SLITRK5,
PLCL1, SPANXB1, OCLN, ITK, RAB11FIP3, LAMA2, DCLK1, TMEM132E, TP63, BCL2L15, YPEL1, ACSL5, F2RL3, PYY, ISM2, KRT79, VWA3A, CPA1, COL2A1, CLEC11A, FGD3, CHRFAM7A, C11orf87, RPS15AP10, KLHDC7A,
LRRC10B, DMRTA2, SLA, PLAC9, MFAP2, CD4, IL19, KLHL4, C6orf58, HPN, DPP4, SPOCK1, TIMP3, MCOLN3, MAGEC2, SP7, RAB34, CYP27A1, GLTPD2, KCNK13, TBX1, CP, GPR157, PLEKHA7, PCDH8,
PDZRN3, ADAMTSL3, SYCP2, SNX31, MXRA5, DOK2, KCNJ8, FGF17, RD3, TMEM108, ARHGAP6, CYRIA, ADCY1, FGF8, CA14, H1-2, PTGER2, COBL, CLDN9, FCER1G, CSF2, LRRC4B, FMOD, GREM2, MGP
